OPC-enriched Genes In Mouse Cortex PMID25186741
Homo sapiens, Enrichr library HDSigDB Human 2021

Study: PMID:25186741
Set type: gene signatures collected for Huntington's disease research
Resource: https://www.hdinhd.org/

Genes (41):
LHFPL3, MMP15, EMID1, DCAF12L2, NCALD, MYT1, SHC4, BRINP3, RPRM, TMEM179, DCAF12L1, PID1, LNX1, CDO1, UGDH, CHRNA4, RASGRF1, SAPCD2, PCDH15, LYPD6, SSTR1, KCNK1, RLBP1, PNLIP, CACNG4,
SDC3, TMEM255B, NXPH1, DLL3, MEGF11, GRIA3, SLITRK1, PDGFRA, PLPP4, CSPG4, GRIN3A, DCN, COL1A2, SMOC1, C1QL1, PLPPR1
